Organism: Homo sapiens
Source: Enrichr library LINCS L1000 Chem Pert Consensus Sigs
Set type: genes differentially expressed after treatment with a drug or compound
Resource: https://maayanlab.cloud/sigcom-lincs/#/Download

Up-regulated or higher (244):
CHPT1, ETNPPL, FGFR3, ATP5MC3, MT1X, HEATR1, DCPH1, ATF3, NAMPT, CD200, TNC, SLC26A3, STOM, ABI2, CYTL1, IL15, CCK, OLFML3, ITM2A, INHBB, NNMT, EML4, OXA1L, PNMA2, L1TD1,
SUMO3, CD59, CXADR, CNN1, DDX21, TFAP2C, RGS2, KLK6, CDKN1B, SELL, EAPP, CLU, PTGDS, PTGER4, AKAP7, CYP4B1, ADGRG2, S1PR1, RGCC, CRABP1, FABP1, MAL, ADD3, RPL39L, PRIM1,
AQP3, ACYP1, ABCG2, MLLT11, NXT2, GINS3, DMAC2L, MYLK, BAALC, UBE2E3, TGFBR2, MFAP4, GPA33, SCG2, GATA2, ACTG2, NRCAM, GEM, EDN3, CPA3, MYBPC1, GAL, FOXG1, WT1, CAMK2N1,
HMGCS1, FCGBP, SEMA6A, AKR7A2, PLSCR4, SLC1A3, LDB2, NUSAP1, IGFBP4, PLPP1, CFLAR, AQP1, PRKD3, ABCC4, FABP4, GRB7, C7, PI3, CXCL9, TXNDC9, BCAT1, PTDSS1, EIF5, ACTA2, E2F2,
GABARAPL2, AREG, CXCL2, ERLIN2, SPON1, TRAT1, TRIM29, F2RL1, ITK, CAV1, NME4, RGS1, VSNL1, SSPN, ID4, UGT2B15, FGFR2, C3, SPARCL1, GLDC, EDNRB, BIRC3, TAC1, DUSP2, SNAP25,
MED28, PRPF4, TFRC, PSAT1, TAF1D, IGF2BP3, BHLHE41, ITM2C, CDH1, IGF1, FOLR1, MAD2L1, CD48, AQP4, TFF3, KRT5, DNAJA3, NEDD9, NBN, GAS1, PNPO, EGR3, RPRD1A, ZNF586, XPO7,
KRT7, MRPS16, MNAT1, SLC15A2, CXCL12, ADAT1, HLA-DMB, ID3, CXCL10, ZFP36L2, DAXX, CASP7, HPGD, BEX4, APOLD1, RAD51AP1, HSPD1, TOX, AK4, FERMT2, LRP4, KRT8, SORL1, CDC42EP3, DCK,
FXYD6, HPGDS, MT1G, BEX3, CA2, CLIC5, LAP3, GBP1, TSPAN13, SESN1, TFEC, PUF60, CHI3L1, P2RX5, PGAM1, MAMLD1, XRCC5, MREG, UGT2B28, SCRG1, GOLT1B, COL14A1, HILPDA, SELENBP1, SPRY1,
MDFIC, UBE2C, FABP7, HIGD1A, SIK1, PXDN, MCL1, FCER1A, IL18R1, SLIT2, ATG3, FBXO11, GGH, ANOS1, MTERF3, BTG3, FAM107A, CPVL, GPM6B, NTRK2, CRYBG1, MT1F, TRAPPC3, CDK1, MT1HL1,
MEIS1, MT1E, ADIRF, DOK5, NLRP2, KLF10, MUC16, CD69, NRN1, PIGF, CHRDL1, ZBED2, HBB, MPO, MT1H, THY1, ACSF2, TMT1A, TPGS2

Down-regulated or lower (249):
ABCC5 ABCG1 ABHD2 ACSL1 ACTA1 ACTN4 ADCY9 ADGRE5 ADO AGL AKAP1 ARG2 ARID1A ASAP2 AVPI1 AZGP1 BPHL BPIFA1 BRD1 BSG CA12 CANT1 CCDC86 CCL20 CD55
CDC20 CDR2L CELSR1 CFB CHIC2 CHL1 CITED2 CKAP4 CKM CLIP2 COCH COLEC12 CPM CRTC3 CUX1 CYFIP2 CYP39A1 DBN1 DDX3Y DEGS1 DHCR7 DIPK1A DLG1 DLGAP4 DLX5
DNAJB6 DNMBP DOCK9 DSC2 ECM1 EFNA1 EHD2 EMP3 ENPP4 EPHX1 ERBB3 EXT1 FADS2 FAM50A FOXO1 FUS GALNT11 GALNT2 GAPDH GNAI1 GNAI2 GNAS GPC1 GPER1 GPNMB
GSE1 GSTT1 GTF3C1 HERC6 HGS HIP1 HLA-A HLA-B HLA-DQA1 HMG20B HOOK2 HOXC10 HSPA2 IARS2 IDE IFI6 IFITM3 IGFBP6 IKZF1 IMPA2 INPP5A INTS6 IPO13 ISG15 ITFG1
JAG1 JCHAIN JUND KANK1 KCNS3 KDELR3 KDM5D KIDINS220 KIF5B KLF11 KRT16 KRT19 LDB3 LGALS3BP LSM5 LUM LYST MAD1L1 MAF MAGEA3 MAGEA6 MAOA MAP2K2 MAP3K5 MAP7
MAPKBP1 MARK4 MCM7 MCOLN1 MCTP1 MEF2C MICAL2 MLPH MN1 MNT MOCOS MSN MUC1 MYL1 MYO1D MYO6 MYRF NAPA NCSTN NELL2 NOTCH1 NOTCH2 NOX4 NR1D2 NUPR1
NVL OSBPL8 PARP12 PCCA PCNA PDE4A PDGFC PDZD2 PER3 PIEZO1 PKN1 PLA2G7 PLAAT3 PLAUR PLD3 PLEKHM1 PNPLA6 PPFIBP2 PRKAR2B PRKCZ PRSS21 PRSS8 PSEN1 PTER PTGES
PTP4A3 PTPRC PTPRE PXN QSOX1 RAB11FIP2 RAB20 RAB40B RAB8A RABAC1 RCAN2 RELB RETREG1 RNF167 RNF19B RNH1 RRBP1 RTN3 SEC31A SECISBP2L SEMA3C SERPINB2 SGMS1 SIDT2 SIRT1
SLC39A6 SLC39A8 SLC4A2 SLC7A5 SLCO4A1 SMS SORBS2 SQLE SRC STAP2 STAR STC1 STEAP3 STK26 SUPT5H SUPV3L1 SYNE1 TACC2 TBC1D9 TBL1X TBL2 TGFA TGFB1 THBS2 TIMP1
TLE4 TLN1 TLR4 TMEM158 TMEM184B TMEM45A TNNC1 TNNC2 TOM1 TRPM4 TUFT1 TYMP ULK1 URGCP USP13 USP47 VASP VAT1 VLDLR VNN1 VPS37C WASHC4 YME1L1 ZBTB7A

Gene list: Tolfenamic-Acid
